# Setdb1 (DataSet_11_323)

Organism: Mus musculus
Source: KnockTF
Method: differential expression after knockdown or knockout of a transcription factor or cofactor; direction is not given

Most changed genes, in the source's order (500):
Nhlh2, Hoxb2, Hoxa2, Dusp8, Pax3, Nr2f2, Dcc, Chgb, Sparcl1, Hoxc4, Hoxa1, Zfp503, Cyp26b1, Syp, Esrp1, Lhx5, Nr2f1os, Nr2f1, Scrt1, Eya2, Uncx, Mapk10, Calcr, Cpm, Wnt1,
Gsg1l, Akap6, Klk13, Hoxb9, Dner, Slc35d3, Ednrb, Ntn1, Fosl2, Enpp3, Celf6, Fabp7, Actl6b, Nsg2, Mab21l2, Draxin, Plk2, Gria2, Grid2, Sh2d3c, Ddn, Slc1a2, Robo3, Tshz3, Sytl1,
9130008F23Rik, Pou3f2, Mapt, Casz1, Rem2, Gabrg2, Celf3, Vgf, Pou3f3, Pax2, Fos, Tbx2, Plxna4, Enox1, Neurod4, Neurod2, Kcnc1, Htr7, Grin2b, Lhx1, Utf1, Igf2, Cysltr1, Gdf10, Otx2os1,
Col12a1, Emid1, Crabp1, Nol4, Gad2, Gpr62, Cacna2d3, Miat, Sox21, Zfp534, Ppp2r2b, Scg3, Jun, Sstr2, Pcdh10, Gdap1, Pnldc1, Thsd7b, L1td1, Oprk1, 2510009E07Rik, Map2, Cacng4, Camk1d, Cnga3,
Slc18a1, Nebl, Vit, Cmpk2, Skap1, Grem1, Calb1, Mex3b, Nxph4, Cyp1b1, Nfix, Col14a1, Fezf1, Slit3, Mlc1, Plat, Sh3rf3, Wnt6, Ebf2, Pappa2, Gabbr2, Cntn5, Cxcl5, Gfra2, Dbx1,
Neurog1, Dscaml1, Rbp1, Trim9, Dcx, Evpl, Spon2, Dsg2, Foxb1, Myt1, Bsn, Kcnj14, Pi15, Rnase1, Aldh1a2, Prdm8, Pcdhb10, Caly, Disp2, Hpca, Hes5, Myt1l, Rtn1, Nkx3-1, Ppp1r14d,
Nav3, Pasd1, Grid1, Pcsk2, Myo16, Slc35d2, Tshz1, Nfia, Gm16551, Tppp3, Irx2, Sec14l5, Podxl2, Cyp2b23, Robo2, Zbtb7c, 2410004I01Rik, Chrnb4, Klhl35, Notch1, Prdm13, Pde4b, Klk8, Nrp2, Htr1d,
Sstr3, Fcgrt, Sorcs3, Gxylt2, Tmem125, Irx1, Apba1, Gbx1, Skor1, Slc30a10, Cmya5, Gucy2e, Rnd1, Cdh23, Cabp7, Csn3, Pabpc1l, Plekha6, Sv2c, 2610316D01Rik, Rinl, Pipox, Arg1, Ttbk1, Vim,
Kcnk10, Kcnh6, Sema4f, Diras1, Hivep2, Sez6, Clec2d, Tubb2b, Gas1, Epha3, Ache, Gm10406, Casq2, Acta1, Amh, Igfbp7, Sox9, Cygb, Tmem169, Ptpro, Smyd1, Cdkn2c, Nrp1, Nkx2-4, Clic3,
Prss16, Gtsf1l, Gdf11, Elavl4, Rarb, Akap19, Gfra1, Zscan10, Cyp26a1, Klrb1f, Tubb2a, Msx1, Bhlhe40, Prtg, Rasef, Filip1l, Usp18, Prtn3, Tnc, Nxpe5, Echdc3, Apba2, Tshz2, Shc3, Esrp2,
Or8d4, Slc35g2, Ndp, Rbfox1, Id1, Mup6, Syt6, Eras, Npr3, Foxd3, Lrrc36, Scn3b, Cdh22, Neurod1, Skor2, Mcf2, Fez1, Nrxn3, Mir92-2, Tnfrsf13b, Gca, AV039307, Pear1, B3galt5, Cdh6,
Tmem132e, Tox3, Dusp5, Cd27, Ddr2, Zdhhc22, Hoxa7, Ccna1, Cyp2j9, Ier5, Zfp516, Cdh1, Scrt2, Ccdc141, Lrrc24, Klre1, Anks1b, Pm20d1, B4galnt2, Cdh3, Vmn2r67, Id2, Sntb1, Edn3, BC049762,
Gm14204, Hpse, Lrrn4, Cxcl10, Tlcd2, Prr7, Kcnh1, Gm15708, Cdkn2b, Kcnj3, Cd14, Acan, Smoc2, Mmp25, Nr5a1, Bmp3, Atoh8, Coxfa4l2, Pcdhb9, Rho, Gdpd3, Six3os1, Crispld1, Gm10433, Mal,
Tnfsf13, Zmynd10, Mybpc1, Lin7a, Dnmt3b, Akr1c13, Ifitm3, Drp2, Grb10, Txnip, BC037032, Tcp11l2, Dach1, Creb5, Ntn4, Pdlim3, Pcdhb2, Snord83b, Kcnh4, Emp1, Postn, Scarna2, Hs3st5, Prr16, Pnma1,
C1ra, Trim43a, Unc5c, Mat2a, Steap2, Rgs17, Adcy2, Lin28a, Ier3, Sowahb, Lyl1, Myl6b, Tmem88, Slc9a2, Slc39a8, Clvs2, Spns2, Trim66, Slc5a3, Otx2, Sox1, Camp, Vwa1, Snhg11, Gpr37,
Junb, Lsamp, Fhl4, Ppm1n, Meis1, Tox, Foxi3, St8sia2, Gpr85, Fgf4, Itk, Bglap, Fcer2a, Gm12522, A730056A06Rik, Dapk2, Nostrin, Clec2l, Magix, Nicol1, Bend3, Sp5, Smim12, Tril, Kcnq2,
Thbs1, Rundc3a, Galr2, Lrrn3, Smarcd3, Cripto, Nfkbia, Lhx2, Tinagl1, Tnfaip8l3, Ttc34, Ugt2b36, Slc12a1, Cacna2d4, Bmp8b, Phyhd1, Rasgrp4, Itgb7, Syt11, Cbln1, Fbln5, Dync1i1, Abcc2, Hecw2, Gpr137c,
Gabra1, Galnt9, Tefm, Sema5b, Tmsb10, Gpm6b, Gm4890, Ncf1, Prg2, Shisa9, Crhr1, 9530082P21Rik, Frrs1l, Sptlc3, Irf2bp2, Spry1, Map6, Xist, Scarf1, Chga, Ca8, Tfap2c, Hic1, Boc, Ccng2,
A830018L16Rik, Kcnj8, Pou3f4, Tmprss12, Deptor, Gli1, Slc35f2, Ncald, Dpp6, Brsk2, Efhd1, Mylk, Bbc3, Rnf125, Tmem221, Aadat, Gm525, Lekr1, Mir302b, Foxd1, Sdc3, Mmp24, Ap3m2, Crlf1, Igsf11,
Zdhhc14, Acta2, Kcnq4, Vash1, Smug1, Fam149a, Spock3, Tmem178b, Gm5796, Ltb, Cd74, Stx11, Npas2, Ncam2, 1110020A21Rik, Fam43b, Rimbp3, 4930507D05Rik, Snx20, Efna3, Camk2n1, Kcnd3, Tnnt1, Irf2, Map3k5
